Gene list: Lisuride
Species: Homo sapiens
Database: Enrichr library LINCS L1000 Chem Pert Consensus Sigs
Set type: genes differentially expressed after treatment with a drug or compound
Resource: https://maayanlab.cloud/sigcom-lincs/#/Download

Up-regulated or higher (248):
A2M, ACTA2, ACTG2, ADD3, ADRB2, ALDH5A1, ALDH9A1, AMDHD2, ANK2, ANO1, ANP32E, APOLD1, ARHGAP44, ARMCX2, ASRGL1, ATP1B3, AUTS2, BACH2, BBX, BIRC2, BIRC5, BMP7, CALB1, CAPRIN2, CAVIN3,
CCL5, CCN1, CCN2, CCN3, CD37, CD59, CD79A, CD81, CDC20, CDH1, CDH3, CDK2AP1, CDKN1B, CEACAM1, CFI, CHCHD7, CHMP4A, COBL, COCH, COL14A1, COL6A2, CPM, CPQ, CRABP1, CREBBP,
CSRP2, CTSZ, CXCL12, CYCS, DAAM1, DACT1, DGLUCY, DHRS7, DKK3, DLK1, DNMT3B, DSP, DUSP1, DYRK3, EIF1AY, EIF5A, ENPP4, EYA2, FABP5, FABP7, FCMR, FHL2, FHOD3, FKBP11, FMO2,
FOLR1, FOS, FSTL1, FTO, FYB1, GDE1, GDF3, GLIPR1, GPM6B, GPX4, GREB1, GSTT1, HAS2, HEY2, HILPDA, HMGB2, HSP90AA1, HSPB8, ID3, IFRD2, IGFBP5, IGFBP6, IGLL1, IKZF1, INPP4B,
INPP5F, JCHAIN, KCNJ2, KDM5D, KIF5C, KPNA2, KRT14, KRT15, KRT19, LBH, LCK, LDHB, LEF1, LEFTY1, LHFPL6, LIN28A, LRRC17, LTF, LXN, LYN, MAGEA12, MAGEA3, MAGEA6, MAP2K6, MAP9,
MCOLN1, MDFIC, MDK, MEIS2, METAP1, MGLL, MME, MMP1, MPPED2, MS4A1, MUC5B, MXRA8, MYBL1, NANOG, NAP1L2, NDN, NEFH, NES, NETO2, NID2, NME5, NR1D2, NR1H2, NR2F1, NR4A2,
NREP, OLFM4, OXA1L, P3H2, PAK1IP1, PAX5, PBX3, PCOLCE2, PDGFRA, PEBP1, PENK, PHLDA1, PKIA, PLBD1, PLCB4, PLCL2, PLK2, PLPP3, PLSCR3, PLTP, PODXL, POLR3G, POU2AF1, PPIP5K2, PPP2R5E,
PPT1, PRF1, PRKAR2B, PRODH, PSIP1, PSMB8, PTDSS1, PTGIS, PTN, QDPR, RBM38, RBP1, RCAN1, RCN1, RESF1, RPS4Y1, RRAGD, RRS1, RUNX1T1, S100A2, SET, SFRP1, SLC25A14, SLC35E3, SLC4A4,
SLC6A8, SLIT2, SMYD2, SORL1, SOX10, SOX17, SPDEF, SPOCK1, SRPX, SRPX2, STC2, STEAP1B, STK17A, SYBU, TACC1, TAGLN, TAX1BP3, TCEAL2, TCF3, TCTN1, TERF1, TGFBR3, TGIF1, THY1, THYN1,
TMEM131L, TMEM35A, TMEM47, TMEM70, TOX, TRIM22, TRMT5, TYRP1, USP13, VAV3, VGF, VPREB3, VPS35, WASHC4, WFDC2, YWHAZ, ZC3H4, ZFPM2, ZNF32, ZNF544, ZNF586, ZNF589, ZNF91

Down-regulated or lower (246):
CLCA2, PLCB3, EMP1, MMP13, POPDC3, DHCR7, MAFB, ZKSCAN1, CA2, ADAMDEC1, TPM4, ITM2C, SLC3A1, CXCL8, NFE2L2, CLTB, LAMA5, SLC24A3, LPIN1, TOX3, DSE, LAMP3, CYFIP1, TMOD3, SEZ6L2,
CLC, GABRE, KDM6A, RAP1GAP2, POF1B, FMO5, VCAM1, IFNGR1, PTGS2, PRG2, CLIC4, DEFB1, TMBIM1, CXCR4, ARPP19, CES1, ID2, POLD4, SLCO4A1, CLU, IGFBP1, SCARB2, FGFR2, GATA6, NUPR1,
MPO, HMGCS2, ASNS, CHP1, RETREG1, UBE2Z, LGALS4, PTPN3, PI3, CERS6, SST, COL4A5, CPA3, MICAL2, F5, PRKCI, AREG, AKR1C1, DUSP5, SPAG9, KLK5, KLF6, AKR1C3, TNFAIP3, SOX9,
HINT1, ATP2B1, SF3B5, LIMS1, KLK6, TDO2, EFNA1, HBB, HDAC9, TFEC, PLAC8, CNPY3, PYGB, MAOA, ATP9A, ANXA4, FBXO28, DGKD, FLRT3, VPS72, SULT1C2, NDUFB5, SIK1, KLK7, PGD,
HPCAL1, SI, RNF167, ICAM1, AGR2, SRC, HMOX1, CPS1, DDIT4, INSIG2, S100A9, NR1H3, AKR1B10, CEP57, PSEN1, KRT6A, MYRF, ASAP2, MS4A3, ANXA10, GCC2, ST18, TRIM16, NAB1, PLXNB1,
GSTM3, MGAT4B, AADAC, SOSTDC1, TSC22D1, PCK1, LGALS2, RELB, ADH1C, FIS1, SPRED2, ADAM28, S100P, CXCL11, POMZP3, THBD, PAFAH1B1, CXCL10, DLX2, PCSK6, GPX2, TOB1, SQLE, TXNDC9, CLEC5A,
HSPA6, LAPTM4B, NVL, RAB32, VSIG4, CDKN1A, RAB13, SGK1, SLC39A14, ERGIC3, ADGRG6, MAP3K8, PROM1, CPD, NAT1, LLGL2, PLEKHB2, REEP1, S100A8, GBA3, ASPN, ARHGAP29, RGCC, MAP7, GNA15,
RAD23B, DEGS1, SLC1A1, AHR, ITGAV, LYZ, GSTA1, MT1M, NQO1, ENPP1, IFI6, CERS2, PIEZO1, JAG1, TUBB6, GAREM1, AKAP9, PTK7, VNN1, ALDOB, TBC1D9, KYNU, ADAM8, ORMDL2, IGFBP2,
UGT2B15, CBX6, PXMP2, LRP5, TSPAN7, CASP10, ALDH1A1, HSD17B2, YKT6, TES, PKP4, ARID5B, SPON1, COBLL1, SLC5A1, SCD, IFIH1, COX7B, CST3, TNFSF10, DAPK1, PSAT1, TRIB1, ELANE, ATP6AP1,
CYBB, ABHD4, MCL1, TBC1D8, ST6GALNAC5, CCL8, CCL20, JUP, FTH1, CALCOCO2, AOPEP, SEMA3C, DSG2, PON3, DUSP3, AKR1C2, ATP11B, QPCT, AHCY, WT1, FAM171A1
